Organism: Homo sapiens
Source: Harmonizome dataset LINCS L1000 CMAP Signatures of Differentially Expressed Genes for Small Molecules
Set type: small molecule perturbation
Association: gene-small molecule associations by differential expression of gene following small molecule perturbation
Measurement: gene expression by L1000 assay

Increased expression (42):
- LDB3 (LIM domain binding 3)
- HYOU1 (hypoxia up-regulated 1)
- TPM1 (tropomyosin 1)
- VCAM1 (vascular cell adhesion molecule 1)
- SEMA3C (semaphorin 3C)
- MTERF3 (mitochondrial transcription termination factor 3)
- DIPK1A (divergent protein kinase domain 1A)
- RRAS2 (RAS related 2)
- MAP7 (microtubule associated protein 7)
- DDX17 (DEAD-box helicase 17)
- MB (myoglobin)
- RGCC (regulator of cell cycle)
- HILPDA (hypoxia inducible lipid droplet associated)
- CDKN1C (cyclin dependent kinase inhibitor 1C)
- PLA2G2A (phospholipase A2 group IIA)
- RGS5 (regulator of G protein signaling 5)
- NEB (nebulin)
- TNNI2 (troponin I2, fast skeletal type)
- SLN (sarcolipin)
- NNMT (nicotinamide N-methyltransferase)
- GULP1 (GULP PTB domain containing engulfment adaptor 1)
- TTN (titin)
- TWIST1 (twist family bHLH transcription factor 1)
- KLHL41 (kelch like family member 41)
- CD9 (CD9 molecule)
- DCN (decorin)
- SCGB2A1 (secretoglobin family 2A member 1)
- RRP8 (ribosomal RNA processing 8)
- TFPI (tissue factor pathway inhibitor)
- PDE4DIP (phosphodiesterase 4D interacting protein)
- ID1 (inhibitor of DNA binding 1)
- KRT6A (keratin 6A)
- ACTA1 (actin alpha 1, skeletal muscle)
- RPS5 (ribosomal protein S5)
- ACKR3 (atypical chemokine receptor 3)
- CCDC86 (coiled-coil domain containing 86)
- IGFBP5 (insulin like growth factor binding protein 5)
- CLC (Charcot-Leyden crystal galectin)
- TNFAIP6 (TNF alpha induced protein 6)
- 1060P11.3
- LOC100505650
- PRUNE2 (prune homolog 2 with BCH domain)

Decreased expression (39):
ACTN1 AREG ARL6IP1 CCL19 CCN1 CCNF CDH2 CHMP4A COL4A2 COL6A3 CTSH DKK1 FOLR1 IFI27 IGFBP7 IL7R INAVA IRS2 ITGA6 KIF14 LSM5 MGP NT5E PLAAT3 PLAC8
PLCB3 PNMA1 PPP2R5E SCGB1A1 SLC22A3 SOX9 SPOP SPTBN1 SRC TENT5A TFPI2 TGFBI TMC5 TOP2A

Gene list: BRD-K92049597_-666_A375_6.0_h_10.0_um
